# A549 UNC1999 10UM 24H

Organism: Homo sapiens
Source: Enrichr library Sciplex Drug Perturbation Signatures 2025
Set type: genes differentially expressed after treatment with a drug or compound
Resource: https://jaspar.elixir.no/

Up-regulated or higher (499):
ABCC1, ABCC2, ABCF1, ABHD12, ABHD2, ABHD3, ABTB3, ACACA, ACSL3, ACSS2, ACTN4, AFG2A, AGFG1, AGO2, AGO3, AGR2, AHCYL1, AHNAK2, AKAP10, AKR1B10, ALDH3B1, AMIGO2, AMMECR1, ANAPC10, ANKH,
ANKRD11, ANKRD27, ANKRD28, AP2B1, AP2S1, APRT, ARHGAP10, ARHGAP17, ARHGAP21, ARHGAP35, ARHGEF28, ARMH3, ARPC3, ASF1B, ASPH, ATAD2, ATM, ATP5F1B, ATP6V0B, BAG4, BAIAP2L2, BCAR1, BRCA2, BRD3, BRI3BP,
BSG, BTAF1, CA12, CALD1, CAMKMT, CAPZA1, CARMIL1, CARS1, CAVIN1, CBX3, CBX5, CCDC150, CCND1, CD151, CD2AP, CD81, CDC42BPB, CDK19, CDKAL1, CEACAM6, CEBPZ, CEBPZOS, CENPK, CENPP, CEP295,
CHCHD10, CHKA, CHORDC1, CLASP1, CLCN7, CLDN2, CLIC1, CLIC4, CLTA, CLU, CLYBL, CNIH4, CNNM2, CNOT10, CNOT4, COASY, COP1, COPA, CORO1C, COX11, COX6B1, CPSF7, CRK, CSGALNACT1, CTSD,
CTSL, CXXC1, CYB5B, DBF4, DCAF7, DCXR, DDI2, DDX39B, DENND1A, DFFA, DHCR24, DHCR7, DIAPH2, DIAPH3, DMXL2, DNM1, DNMBP, DOCK1, DOCK10, DST, DYNC1H1, ECE1, ECH1, EIF4G3, ELOF1,
ELOVL6, ELOVL7, EMP3, EPB41, EPB41L5, ERBIN, ERN1, ERO1A, FADS2, FAF1, FANCA, FARP1, FASN, FBXL7, FDFT1, FDPS, FLNB, FMNL2, FOXK2, FOXN3, FTH1, FTL, FUBP1, FUBP3, GAN,
GAPDH, GARRE1, GATAD2B, GBE1, GCLM, GDF15, GMDS, GNPDA1, GNPTAB, GPCPD1, GPX2, GSK3B, GSTCD, GSTP1, GTF3C2, HACD3, HCFC1, HEATR5B, HECTD4, HERC2, HERPUD2, HEXA, HMBOX1, HMGCS1, HMGXB4,
HNRNPD, HPCAL1, HPS3, HS2ST1, HSD17B12, HSD17B14, HSPB1, HSPH1, HUWE1, ID3, ILRUN, IMMP2L, INO80D, INTS3, IPO9, ITFG2, JKAMP, KANSL1, KAT6A, KDELR2, KDSR, KIAA0319, KIAA1217, KIF5B, KPNA2,
KRT18, KRT19, KRT8, KYAT1, LAMB1, LAMP2, LARP1, LBR, LDHB, LDLR, LIMCH1, LIN52, LIN54, LITAF, LNPEP, LPIN1, LPP, LRMDA, LRP11, LRP5, LRP8, LSM14A, LSM4, LYN, LYRM2,
MAML2, MAP1B, MAP2K2, MAPKAP1, MARK2, MAU2, MAVS, MBNL1, MCFD2, MCM4, MCTP1, MED29, MELK, MESD, MGST1, MICU1, MLPH, MMS22L, MRC2, MRPS25, MRPS5, MTDH, MUSK, MVD, MYCBP2,
MYO5A, NAA35, NACA, NCAPD2, NCOA6, NDUFAB1, NEDD4L, NELFB, NF1, NFX1, NHERF1, NIN, NIPSNAP1, NOL9, NOP16, NOP58, NOTCH3, NPAS2, NQO2, NRCAM, NRG2, NSMCE2, NUCKS1, NUDT5, OGFOD1,
OPA3, OSBPL10, PABPC1, PACS2, PBK, PBX1, PBX3, PCDHB16, PCED1B, PCMT1, PDE4B, PDE7B, PDSS2, PEG10, PFN1, PHACTR2, PHC3, PI4KA, PIAS1, PIKFYVE, PLCL2, PLEKHH2, PLEKHM2, POLE2, POLR2E,
PON3, PPIB, PPM1H, PPP2R2C, PPP2R5E, PPP6C, PPRC1, PRDX4, PRDX5, PRELID1, PREPL, PRIM2, PRKCA, PRPF8, PRPSAP2, PRRC2B, PRXL2A, PTGS2, PTMS, PTPRM, QRICH1, RAB10, RAD51B, RAD54L, RANBP9,
RAPH1, RBCK1, RBM3, RDX, RGS3, RHOBTB1, RHOQ, RICTOR, RMI1, RNF103-CHMP3, RNF19A, RNF216, RNF4, ROCK1, ROMO1, RORA, RPL10A, RPL23A, RPL30, RPL31, RPL36A, RPL37A, RPLP1, RPLP2, RPRD2,
RPS12, RPS5, RPS6KA3, RRM1, RSL1D1, RSPO3, RTN4RL2, RXRA, S100A6, SAMD4B, SAMD5, SANBR, SASH1, SCAMP3, SCARB1, SCD, SCGB1D1, SCLT1, SEC11A, SEPTIN7, SERINC3, SET, SFTPA2, SFXN1, SGCD,
SH3D19, SH3GLB2, SH3KBP1, SH3PXD2A, SH3RF2, SHARPIN, SIAH1, SIK2, SKIC3, SKP1, SLC11A2, SLC17A5, SLC20A2, SLC25A16, SLC2A6, SLC31A1, SLC35B1, SLC35F3, SLC37A3, SLC38A1, SLC39A9, SLC45A4, SLC6A6, SLC7A11, SLC7A5,
SMC3, SMC5, SMIM44, SMURF1, SNRPA, SNTB2, SOAT1, SOAT2, SPACA6, SPAG1, SPATS2, SPIDR, SPRED2, SPTBN1, SQLE, SQSTM1, SRBD1, SREBF1, SREBF2, SSBP1, SSR2, ST3GAL2, STK24, SUCLG1, SUGP2,
SYBU, SYNE2, SYNGAP1, TAF15, TAF1D, TAMM41, TANC1, TAOK1, TBC1D5, TBK1, TESC, TGFBR1, THSD4, TIMD4, TK1, TLN2, TM4SF1, TM4SF20, TM9SF3, TMBIM6, TMCC1, TMEM117, TMEM120B, TMEM131, TMEM135,
TMPO, TMSB10, TOP6BL, TOR1AIP2, TPM3, TPT1, TRIB3, TRIM37, TRIM44, TTC28, TTC3, TUBB, TXNRD1, UBA2, UBE2D2, UBE2H, UBE2Q2, UBL4A, UBP1, UCK2, ULK4, UNC45A, UQCRC1, UQCRQ, USP54,
UVRAG, VAC14, VDAC2, VKORC1L1, VOPP1, VTI1A, WDHD1, WDR35, WNT7B, WWC3, WWP2, XPO4, XRCC3, YLPM1, YWHAE, YY1, ZC3H3, ZCCHC17, ZFAND3, ZNF207, ZNF367, ZNF592, ZNF609, ZRANB3

Down-regulated or lower (500):
AAGAB, ABCA5, ABCC3, ABCC4, ABL2, ACOT9, ACTG1, ADAMTS10, ADCY9, ADGRG6, AFF4, AHI1, AKAP13, AKR1C1, AKR1C2, AKT2, AKT3, ALDH1A1, ALDH2, ALDH3A1, ANAPC5, ANKRD17, ANKRD44, ANO6, ANXA1,
AOPEP, APBA2, APBB2, APTX, ARB2A, ARFGEF1, ARHGAP12, ARHGAP24, ARHGAP26, ARHGAP32, ARHGDIA, ARIH1, ARMC9, ARSD, ASXL1, ATAD2B, ATG2B, ATL2, ATP1B1, ATP2A2, ATXN2, B4GALT1, B4GALT5, BAZ2A, BBX,
BCAS3, BCL2L1, BCLAF1, BICC1, BICRAL, BIRC6, BMPR1A, BRAF, BRIP1, BRWD3, C2CD3, C5, CAB39, CACNB2, CAMK2N1, CANX, CARNMT1, CATSPERB, CCDC57, CCT4, CCT5, CD55, CDC25C, CERT1, CFDP1,
CFH, CHD8, CHLSN, CLINT1, CLIP2, CLNS1A, CLOCK, CMIP, CNKSR2, CNKSR3, CNNM1, CNTN1, COG5, COG7, COL5A2, COMMD1, CP, CPA6, CPLANE1, CPLX2, CPNE4, CRLS1, CSDE1, CSTPP1, CTBP2,
CUL3, CUL4A, CUX1, CYFIP1, CYP24A1, DARS1, DCBLD2, DDX17, DDX50, DDX56, DENND5B, DGKD, DIAPH1, DLGAP3, DNAAF5, DNAJC5, DOCK5, DPP8, DRC8, DTD1, DUSP5, EDF1, EFNA5, EHBP1, ELL2,
EMC8, EML4, ENO1, EPHX1, EPS15L1, ERC2, ERGIC1, ERMP1, EVA1C, EVI5, EYA3, EZR, FAF2, FAM107B, FAM135A, FAM193A, FARP2, FAU, FBL, FBXO22, FBXO42, FCHSD2, FGA, FGB, FGD6,
FGG, FLNA, FN1, FNDC3B, FOXP1, FRMD3, FSTL4, FZR1, G3BP2, GALM, GALNT15, GAREM1, GATAD2A, GCNT2, GEN1, GJD3, GLS2, GLYR1, GOLM1, GOSR1, GPATCH8, GPRC5A, GPS2, GRAMD1A, GRAMD1B,
GSAP, GSR, GTF2I, GULP1, H3-3B, HDAC8, HDLBP, HEATR5A, HGD, HIF1A, HINT1, HIP1, HIPK3, HJURP, HNRNPC, HNRNPR, HNRNPU, HOOK3, HSP90AA1, HSP90B1, HSPA8, HSPD1, IFT88, IGF1R, IGF2BP1,
IQGAP1, ITGA2, ITGB1, JARID2, JMJD1C, JUP, KANK1, KATNBL1, KCTD1, KCTD20, KDELR1, KDM5B, KIF13A, KIF2A, KIFC3, KLF13, KLF5, KLHDC10, KLHDC4, KMT2C, KNOP1, KRT81, KTN1, KYNU, LAMTOR4,
LARP4B, LASP1, LIPH, LMNA, LMNB2, LPGAT1, LPIN2, LRBA, LRP6, LRRFIP2, LTBP1, LUC7L3, LYRM4, MACF1, MACROH2A1, MAP3K1, MAP4K3, MAP4K4, MAPK1IP1L, MARK3, MBTD1, MDFIC, MDM2, MED13, METAP2,
METTL16, MGAT5, MKLN1, MLH1, MLLT10, MMD, MPHOSPH10, MRPL13, MSH2, MTA3, MTHFD1L, MUC5B, MYO10, MYOF, N4BP2L2, NAMPT, NBEAL1, NCEH1, NCOA3, NCOR1, NEDD4, NFATC3, NFE2L2, NFIA, NIPBL,
NKTR, NOL10, NR3C1, NRAS, NRG1, NRP1, NSRP1, NTS, NUBPL, NUP160, NUP98, NVL, OCIAD1, P3H2, P4HA1, P4HA3, PAFAH1B1, PAIP2, PAPPA, PAPSS2, PARD3, PARP1, PATJ, PAWR, PCBD2,
PCDH9, PDE10A, PDE3A, PDE4D, PDE8A, PDIA4, PDS5B, PHF21A, PIGL, PIK3CB, PIP5K1A, PLAUR, PLCB1, PLCB4, PLCXD3, PLEKHG2, PLPP1, PLS3, PM20D1, PMEPA1, POC1B, POFUT3, PON2, POU2F1, PPA2,
PPCDC, PPP1R12B, PRKAR1B, PSMC5, PSMD1, PTAR1, PTGR1, PTP4A1, PTPN12, PTPN4, PTPRF, PTPRJ, PTPRK, R3HDM1, R3HDM2, RAB11FIP3, RAB3GAP2, RABL6, RAD51D, RALGAPA1, RALGAPB, RAP1B, RAPGEF2, RARRES1, RASA2,
RASAL2, RBFOX2, RBFOX3, RBM4, RBM42, RBM47, RCOR1, REEP5, RETREG3, REV3L, RFX3, RHPN2, RIN2, RIOK3, RNF145, RNF213, RPL12, RPL13A, RPL15, RPL7A, RPN1, RPN2, RPS25, RPS27A, RPS8,
RRBP1, RRP1B, SBF2, SBNO1, SF3B1, SF3B3, SFMBT2, SFT2D2, SGO2, SH3RF1, SIK3, SIN3A, SLC16A4, SLC1A5, SLC22A3, SLC23A1, SLC25A13, SLC25A2, SLC33A1, SLC39A11, SLC4A2, SLC4A4, SLC9A7, SLTM, SMAD2,
SMOX, SMU1, SMURF2, SNRNP70, SNX4, SP3, SSH1, ST6GAL2, STAG2, STAT6, STK32B, STX8, SUSD1, SVIL, SYNCRIP, TACC2, TAF2, TAGLN2, TAOK3, TAX1BP1, TBC1D8, TBL1X, TBX18, TC2N, TCF12,
TENT2, TFF1, TFG, TFPI2, TGFBI, TGFBR2, THRB, THSD7A, TJP1, TLN1, TMEM245, TMEM65, TMEM87A, TMOD3, TMTC2, TNPO3, TNS3, TNS4, TOP1, TP63, TPD52L1, TPM2, TRAM1, TRAPPC9, TRPC4AP,
TSPAN14, TTC17, TUBA1B, TXN2, U2SURP, UBA6, UBAP1, UBE2E2, UBE2O, UBE2Z, UBXN7, UGDH, UNK, USP34, VASP, VAV3, VCP, VDAC1, VEZT, VMP1, VPS13B, VPS54, VPS72, VRK3, WDR44,
WDR72, WWC1, WWOX, WWTR1, XBP1, XIAP, XRCC6, XRN1, XRRA1, YARS1, YBX3, YTHDF3, YWHAQ, ZBTB20, ZC3HAV1, ZCCHC7, ZEB1, ZFX, ZKSCAN1, ZMYM4, ZNF3, ZNF618, ZNF638, ZNRF3, ZSWIM6
